Organism: Mus musculus
Source: Enrichr library RNAseq Automatic GEO Signatures Mouse
Set type: genes differentially expressed between conditions of a GEO RNA-seq study

Up-regulated or higher (249):
Emcn Cers5 Hoxa5 Csf3r Limd2 Mecom Dusp5 Tcf7 Lama5 Insl3 Epb41l1 Mab21l2 As3mt Coro1a Gpsm1 Tfec Gm15725 Plekhg3 Pcdha8 Gm6206 Hmga2 Slc26a11 Il18rap Rarg Mpnd
Faah Ighv5-12 Cfp Hoxa9 Tmem121 Krt80 Prkag2 AC109138.1 Slc9a5 Pglyrp2 Kcnip3 Gm10241 Plppr3 Zfhx3 Gm7993 Tmem176b Lsp1 Myo5c Ca12 Il17re Gfi1 Igkv14-126 Emb Gbx2 Il18r1
Il12rb2 Sting1 Epx Ndst1 Cd27 Ly9 Egln3 Cd72 Synpo2 Rpl29 Fxyd5 Gm2a Armcx2 Fam171a2 Fos Slc28a2 Scube3 Slpi Mcpt4 Map4k4 Mn1 Anxa1 Lck Dkkl1 Pgam1-ps2
Ighv1-9 Sv2a Nab2 Nek6 Osbpl5 Cd34 Fkbp1a Zbed3 Tpsb2 Flnb Gem Notch1 Gpr65 Sptan1 Podxl Slc39a14 Egfl7 Ptprf Sh3pxd2a Ugt1a7c Trf Spred3 Rcsd1 Acvr1b Thy1
Padi4 Adgrl4 Coro2a Col4a1 Cd63 Rassf2 Capn2 Jund Gm26992 Armcx4 Flt3 Il1rl2 Dzip1 Jag2 Jak3 Rai14 Gm13237 Fes Trpm2 Pik3c2b Fbp1 Tnrc18 F2rl3 Septin1 Myo5a
Map7d1 Emid1 Ighv11-2 Lax1 Dlg4 Nhsl3 Mrtfa Gramd2b Col4a2 Sorl1 Nefh Mcoln2 Thsd1 Sgce Slc7a8 Crispld1 Dnmt3a Abr Ptgir Ifitm1 Rab31 Lypd6b Psma8 1700025G04Rik Igfbp4
Arhgap32 Nhsl2 Ablim1 Entpd5 Arhgap27 Celsr1 Plp2 H2bc8 Sh2b3 Camk2a Lpcat4 Spi1 P2ry14 Sptbn1 Mid1-ps1 Kctd17 Galnt12 Carmil2 Bicdl1 Sestd1 Slc68a1 Tjp2 Kcnk12 Irf2bpl Otos
Als2 Dipk1b Aim2 Aatk Fchsd2 Osbpl3 Tbc1d16 Hk3 Marcksl1 Apob Sema4c Ltbp3 Adss1 Arhgef6 Etv4 Carns1 Apobr Fgf3 Kif21b Myo1f Coro7 Macroh2a2 Gpc1 Igkv16-104 Arhgap30
Relt Ier2 Ncs1 Sh2d5 Cd96 Parp8 Rgs1 Erdr1x Lcp1 Clnk Fmnl3 Nlrc3 Mid1 Arsb Pstpip1 Glipr1 Gm4294 Bace1 Gm5111 Ctla2b 1500009L16Rik Cobll1 Gpr161 Slc25a23 AC149090.1
Elmo1 Runx2 Foxred2 Zfp36 Plxdc2 Il4ra Ppp1r18 Plxnd1 Gm21778 Pim2 Gmip Fzd6 Sun2 Actn1 Lyl1 Ncor2 Ahdc1 Arhgap9 Septin6 Hoxa7 Fosb Pkm Ak4 Pam

Down-regulated or lower (250):
1700048O20Rik, 4930523C07Rik, Ache, Acsl5, Acsl6, Acss1, Adamts3, Adcy6, Amigo2, Amotl2, Ampd3, Ank, Ap1ar, Aplp2, Apoc1, Aqp9, Arap3, Arhgef25, Arl4a, Ass1, Atp8a1, B2m, B3gnt2, Bcl11a, Bltp3a,
Blvrb, Bst2, C1galt1, C2, C4b, Carnmt1, Cavin2, Ccng1, Cecr2, Clca3a1, Clec4d, Cmpk2, Cnr2, Cntd1, Cox6b2, Cplx2, Cpox, Csf2rb2, Csrp3, Cxcl10, Cyth3, Daam1, Ddi2, Ddx3y, Ddx60,
Dnah12, Dpf3, Dstn, Dtx3l, Dyrk3, Ehd1, Ehd3, Ehhadh, Ephx2, Eps8l3, Erbb3, Exoc3l2, Fam241a, Fbn1, Fmr1nb, Galnt1, Gata1, Gbp2, Gbp2b, Gbp3, Gbp6, Gbp7, Gfi1b, Gm10171, Gm10297,
Gm12185, Gm12250, Gm21854, Gm29216, Gm4841, Gnb4, Golph3, Gp5, Gstm5, Gstp2, Gvin-ps4, Gvin1, Gvin2, Gvin4, H2-T22, H2-T24, Hdac7, Hemgn, Hif3a, Hmgcs2, Hormad2, Hycc1, Icam4, Ifi44, Ifi47,
Ifih1, Ifngr1, Igtp, Iigp1, Iigp1c, Il18bp, Il1rl1, Ino80c, Ipmk, Irag1, Irf1, Irf7, Irgm1, Irgm2, Isg15, Isg20, Kalrn, Kcnj5, Kdm5d, Khk, Mpp1, Klf3, Lap3, Leprot, Lgals9,
Lims1, Lipo3, Lmcd1, Lpin1, Lpin2, Ltbp1, Macir, Mfsd2b, Mmp14, Mospd3, Mst1r, Mtss1, Myh10, Mylk3, Myo1d, Myom1, Nadk2, Nampt, Nckap1, Nfe2l2, Nlk, Nlrc5, Nqo1, Nr3c1, Oas3,
Oasl2, Oat, Optn, Ostm1, P2ry1, Parp12, Parp14, Parp9, Pde10a, Pde5a, Pgm1, Pheta2, Plek, Plscr1, Plxnc1, Ppm1l, Prdx6, Prss50, Psmb10, Psmb9, Psme1, Psme2, Ptch1, Ptpn13, Ptpn14,
Rab27b, Rap1b, Rapgefl1, Rb1, Rgs9bp, Rint1, Rnf17, Rnf213, Robo3, RP24-560O24.2, Rps4l, Rtp4, Samd14, Samhd1, Sapcd1, Scarb2, Septin8, Serinc3, Serpina3f, Serpina3g, Serping1, Sh3bgrl, Skil, Slc11a2, Slc14a1,
Slc26a1, Slc35d3, Slc41a3, Slfn9, Smap2, Smim1, Smim13, Smim5, Snap23, Sos1, Ssx2ip, St8sia6, Stard10, Stat1, Stat2, Stx11, Stx2, Stxbp1, Sun1, Susd2, Tap1, Tapbp, Tapbpl, Tcam1, Tent2-ps1,
Tgfbr3, Tgtp1, Tgtp2, Tifa, Tlk1, Tmem14c, Tnfrsf19, Treml1, Trim21, Tspan8, Tspo2, Tubb3, Tut7, Ube2l6, Ugcg, Uty, Vamp5, Vcl, Wars1, Zbp1, Zeb2, Zfp268, Zfp984, Zg16, Zranb2

Gene list: Compete Cooperate Repress Lineage-Specific GSE72148 1
Study: GSE72148
